# PPARD KO HCT116 HUMAN GSE89729 RNASEQ DOWN

Organism: Homo sapiens
Source: ChEA3 benchmark signatures
Content: genes that go down after a single transcription factor is knocked out, knocked down or overexpressed (GEO study)

Genes (117):
ACSS2, AHNAK, ANXA5, ARF4, ASPH, ATP13A2, B2M, B4GALT5, BHLHE40, BRD2, CD44, CD55, CD9, COPA, CYP51A1, DHRS2, DUSP5, DUSP6, EEF1A1, EEF2, EGR1, EIF3CL, EIF4A2, ENO1, ERGIC3,
ERRFI1, FAM3C, FLNB, FSCN1, FUS, GTF2I, H1-0, HDLBP, HERPUD1, HLA-A, HSP90B1, HSPA5, IPO5, ITPRID2, KDELR2, KDM3A, KITLG, KLF6, KRT19, KTN1, LAPTM4B, LDHA, LDLR, MAU2, MBTPS1,
MLEC, MT-ATP8, MT-CO1, MT-CO2, MT-CO3, MT-CYB, MTATP6P1, MYC, NFKB2, OS9, P4HB, PDLIM5, PHLDA1, PJA2, PLD3, PLPP6, PYURF, QSOX1, RACK1, RGPD6, RPL11, RPL12, RPL13A, RPL15, RPL23,
RPL23A, RPL28, RPL3, RPL31, RPL32, RPL35A, RPL37A, RPL4, RPL7, RPLP0, RPLP1, RPS10, RPS11, RPS18, RPS23, RPS29, RPS3, RPS4X, RPS6, RPS8, RRBP1, SLC1A5, SLC2A1, SLX1A, SMN1,
SOD1, SPARC, SPRY4, SQSTM1, SUPT6H, TFRC, TM9SF2, TPT1, TXNDC5, U2AF1, UBB, UBC, UBR4, USP34, VCAN, VIM, ZFAND5
